Sox6 (DataSet_11_143)
Mus musculus, KnockTF

Method: differential expression after knockdown or knockout of a transcription factor or cofactor; direction is not given

Most changed genes, in the source's order (500):
Psmd8 Fah Myl4 Egr1 Nudt6 Hspb7 Rusc2 Paip1 Hmgcs2 Mrps12 Acta1 Art4 Ccdc124 Samd4 Rpain Myl9 Pop4 Osbp Hmgn3 Atp5mc2 Nudt19 Klhl21 Pygl Cd200 Fosl2
Lynx1 Abhd4 Slc38a2 Man2b1 Myocd Manbal Nedd1 Cyp2d22 Mrpl55 Snca Nppa Acot1 Rgl1 Socs2 Tubb2b Slc2a1 Hmgn2 Per1 Bcat2 Acot7 Ppp1r13b Aplnr Cd59a Cebpb Cmas
Tmem126b Cldn5 Rnase4 Ppib Cacna2d1 Rtn1 Dgat2 Slc40a1 Ddit4 Bsdc1 Timp3 Bmp4 Aurkaip1 Ciapin1 Lims2 Ctsh Ndrg4 Isoc2a Tnnt1 Npc1 Gdpd3 Tnfrsf12a Ptp4a1 Tob2 Igsf1
Nnmt H2-D1 Snapc4 H19 Itgb3bp Lman2l Hyi Upf1 Rnaseh2b Cish Pcdh7 Trub2 Gnb1 Pygb Acsl3 Lyve1 Asns Tubb5 Slc46a3 Ift81 Osgep Fxyd6 Slc41a3 Tmc7 D3Ertd751e
Crybg3 Hmgb2 Ddo Gcdh Tnip1 Ctnnbip1 Dusp16 6430706D22Rik Mpeg1 Dhrs7 Sbf1 Tcap Gbp2 Mcat H2-K1 Ptprf Dkk3 Lsm4 Eif3k Emilin2 Tfpi B2m Fscn1 Cgrrf1 Atp5f1e
Cep63 Sertad2 Mcm5 Megf8 Snta1 Slc2a4 Pxmp2 Vps36 Mad2l1 BC028528 Acaa1a Tdrd3 Apbb1 Pde1c Lmnb1 Tubb6 Mrpl3 Ublcp1 G0s2 Gnb5 Zmat5 Psmc3ip Rnf144a Ccdc59 Ano10
Ybx2 4833420G17Rik Sox4 Etl4 Hic1 Hopx Psmb9 Ift70b Camk2n1 Sox7 Tcf21 Eif2s2 Acadl Leo1 Ckb Pcp4l1 Sfxn4 Arl6ip1 Agrn Irf2bp2 Sort1 Srprb Cux1 Pfkp Glipr2
Rgs10 Kras Gmfg Myl1 Myh8 2810001G20Rik Ech1 Gata6 Lsm6 Kcnj8 Cd300lg Ears2 Irx4 Ly96 Tipin Pdzrn3 Sh3bp5l Efemp2 Ca11 Pex19 2310022B05Rik Atp6v1b2 Spg21 Gfpt2 Ndufa6
Ogdh Lrtm1 Lyz2 Tpm4 Capzb Tnfaip8 Dusp1 Tcf15 Psmc4 Lrrc39 Slc44a2 Cd59b Hsd17b11 Rasgrp4 Cd276 Actc1 Map3k1 Irf1 Hmgcl Ets1 Commd5 Ints10 Nuak1 Mrpl20 Meox1
Snx6 Nck1 Dpagt1 Rassf3 Rgs5 Serinc3 Atp10d Msc Tmsb10 Retsat Pkig Pebp1 Akr1e1 Plk2 Vasn Cstf1 Ush2a Acot2 C8b Ephx2 Cdr2 Emp3 Yme1l1 Atp6v0b Adss1
Myo6 Alad Ccnd2 Pold2 Akap9 Cdc42ep3 S100a13 Gprc5b Ppp1r3b Pfkl Pigh Lrrc10 Tnrc6a Rpl30 Scgb1c1 Dennd3 Sirt2 Ncapd2 Yju2b Abhd8 Cfl2 Vcam1 Prrx1 Cyb5r3 Adissp
Apoe Csnk1d Lancl1 Arhgap18 Nfkbia Sap30 Myh7 Dmwd Hba-a1 Zmiz1 Dok4 Tmem218 Tpd52 Tnni3k Lgals4 Ptp4a3 Eln Slc25a42 Mrps11 Pfn2 Mgp Cbx5 Pik3c3 Bik Zfpm2
Aoc3 Upp1 Gch1 Bckdhb Glrx2 Chd8 Rpa1 Dctn3 Atf7ip Hspb8 Ppp2cb Cope Cnot7 Ing4 1700123O20Rik Ifitm1 Ubiad1 Rras2 S100a10 Shroom2 Stard10 Kank1 Cenpl Gga2 Tmem205
Mmp2 Cenpa St13 Mtr Klf9 Pdk4 Prrc1 Zfp46 Arpp19 Tpm2 Alg1 Krcc1 Sult1a1 Prcp Olfm1 Lysmd2 Mrto4 Bcl2l13 Tuba1a Pdlim3 Pdlim1 Tmem100 1810055G02Rik Nr2c2ap Sox18
Ctsa Tmem176b B9d1 Nsmce2 Gbp3 Ercc5 Plekhb2 Pcdh12 App Txnip Fabp3 Cited4 Idh1 Odc1 Dbndd2 Ndufa12 Ttc17 Popdc3 Mt1 Elac2 Vps33a Zfp579 Mlycd Dock9 Trim54
Fmo1 Ckap5 Slmap Lpl Clk1 Cav2 Etfdh Spsb4 Zfp30 Rbm28 Sgk1 Nrm Sirpa Tmem86a Pnrc2 Rbm5 Ube2e2 Hat1 Anxa2 Ffar3 Gsn Ppp1r14c Ubtd2 Reep3 Ndfip2
Lmo2 Cdkn1c Alg6 Gcnt2 Pacsin3 Pex10 Mcm4 Plekha2 Lin54 Zfp3 Gsto1 Pank4 Unc45b Mkks Vps35 Mfhas1 Rer1 Dctn6 Myh6 Erdr1x Eif1a Hfe Lgals3 C1qtnf2 Anxa6
Unc13b Optn Ints1 Acin1 Zfhx2 Khdrbs3 Fhl2 Slc22a1 Hsp90aa1 Mtus1 Chd6 Rab3a Vamp5 Palld Prdx2 Tmem38a Plxnd1 Plekhg5 Amigo2 Mettl3 Inpp5f Arpc4 Maob Wwp1 Mfge8
Hirip3 Tmem107 Rpl18a Alpk3 Wbp11 Dnajc10 Snrpd1 Dpysl3 Tbrg4 Gas6 Chkb Klhl26 Pcdh1 Taf15 Pcdh17 Prkd3 Dcn Mrps27 Dnaja2 Smg7 Bcl6b Gart Tcf4 Tcerg1 Anxa11
Farsb Egln3 Zfp28 Tspo Elk3 Klhdc4 Ets2 Pfkfb2 Fbxo34 Mus81 Elf1 Mif Irgm1 Zkscan5 Stk40 Ly6c1 Ehbp1 Nap1l1 St8sia4 Gpx3 Cd93 Gimap8 Ppic Bag2 Pdgfrb
